# doxorubicin homo sapiens gpl550 gds847 chdir

Organism: Homo sapiens
Source: Enrichr library Drug Perturbations from GEO 2014
Set type: genes differentially expressed after treatment with a drug or compound
Resource: http://www.ncbi.nlm.nih.gov/geo/

Up-regulated or higher (49):
- MCM6 (minichromosome maintenance complex component 6)
- AK001279
- D16935
- AF085831
- AK026811
- AK026896
- RAD54L (RAD54 like)
- NLRP3 (NLR family pyrin domain containing 3)
- CCDC9 (coiled-coil domain containing 9)
- ZNF529 (zinc finger protein 529)
- ZNF117 (zinc finger protein 117)
- AL049390
- LOC728061
- AK023496
- RBBP5 (RB binding protein 5, histone lysine methyltransferase complex subunit)
- AK025077
- PBX3 (PBX homeobox 3)
- PHOX2B (paired like homeobox 2B)
- AF086366
- NPIPB5 (nuclear pore complex interacting protein family member B5)
- AK021686
- PXN (paxillin)
- AF086008
- AK026294
- ATP6V1B2 (ATPase H+ transporting V1 subunit B2)
- UBE2R2 (ubiquitin conjugating enzyme E2 R2)
- AK023298
- AF075002
- SLC39A8 (solute carrier family 39 member 8)
- NOTCH4 (notch receptor 4)
- PTPRG (protein tyrosine phosphatase receptor type G)
- AK021971
- AK021824
- AA136692
- AL137425
- AF129928
- AK021731
- SNAPC2 (small nuclear RNA activating complex polypeptide 2)
- ABCF1 (ATP binding cassette subfamily F member 1)
- C22orf46P (chromosome 22 open reading frame 46, pseudogene)
- AK024196
- AK022357
- AF083125
- MINPP1 (multiple inositol-polyphosphate phosphatase 1)
- SCG5 (secretogranin V)
- PITPNA (phosphatidylinositol transfer protein alpha)
- SNORA64 (small nucleolar RNA, H/ACA box 64)
- AK025702
- AK024937

Down-regulated or lower (52):
- 12249
- 19122
- 19730
- 19731
- AA453335
- AF147337
- AGBL5 (AGBL carboxypeptidase 5)
- AK021906
- AK022205
- AK023309
- AK025835
- AL079309
- BTG2 (BTG anti-proliferation factor 2)
- CAPN13 (calpain 13)
- CCDC81 (coiled-coil domain containing 81)
- CDKN1A (cyclin dependent kinase inhibitor 1A)
- CTSL (cathepsin L)
- DUSP4 (dual specificity phosphatase 4)
- E2F1 (E2F transcription factor 1)
- FAM43A (family with sequence similarity 43 member A)
- FDXR (ferredoxin reductase)
- GDF15 (growth differentiation factor 15)
- GLS2 (glutaminase 2)
- GRHL3 (grainyhead like transcription factor 3)
- GSKIP (GSK3B interacting protein)
- IDE (insulin degrading enzyme)
- OR2F1 (olfactory receptor family 2 subfamily F member 1)
- PHF20L1 (PHD finger protein 20 like 1)
- PRKAG2 (protein kinase AMP-activated non-catalytic subunit gamma 2)
- PRXL2A (peroxiredoxin like 2A)
- QTMAN (queuosine-tRNA mannosyltransferase)
- RB1 (RB transcriptional corepressor 1)
- RUNX1T1 (RUNX1 partner transcriptional co-repressor 1)
- SESN1 (sestrin 1)
- SLC22A5 (solute carrier family 22 member 5)
- SLC26A2 (solute carrier family 26 member 2)
- SLC6A8 (solute carrier family 6 member 8)
- SNORD7 (small nucleolar RNA, C/D box 7)
- SUGT1P3 (SUGT1 pseudogene 3)
- TP53I3 (tumor protein p53 inducible protein 3)
- TP53INP1 (tumor protein p53 inducible nuclear protein 1)
- TPRN (taperin)
- TRAPPC12 (trafficking protein particle complex subunit 12)
- TXNRD1 (thioredoxin reductase 1)
- U00958
- VPS13D (vacuolar protein sorting 13 homolog D)
- XPC (XPC complex subunit, DNA damage recognition and repair factor)
- Y11180
- Z36780
- Z36840
- ZBTB32 (zinc finger and BTB domain containing 32)
- ZNF346 (zinc finger protein 346)

Study: GDS847
